Organism: Homo sapiens
Source: Harmonizome dataset NIBR DRUG-seq U2OS MoA Box Gene Expression Profiles
Set type: drug perturbation
Association: gene-drug perturbation associations by differential expression of gene following drug perturbation
Measurement: gene expression by RNA-seq

Increased expression (53):
MCM4 C19orf33 RPLP2 ARHGEF39 GAPDH RPS9 ANXA2 KRT17 UBA52 RPL35 UQCR10 PHPT1 SNRPC MYL12B COX5B LGALS1 FAU RPS5 UBB TIMP1 UBL5 RPL37A COX7C RPS21 NDUFA11
ROMO1 COX6B1 MRPL14 GADD45GIP1 PLCB3 NDUFB9 RPS27 SNRPB CD63 HSP90AB1 WDR54 LOC112694756 RPL38 PSMB3 RPS15 TUBB4B COX6A1 UBC RPS3 TRIM56 DPM3 UQCRQ LSM7 PPDPF LAMTOR1
TUBA1B PSMG2 IMPDH2

Decreased expression (6):
TIMM29 EXOC7 CENPVL3 ADGRD1 SLC2A11 TLN1

Set: S0-EE-Y7IR_0.01uM
Dose=0.01uM, 4-(((6S,9AS)-2-allyl-1-(benzylcarbamoyl)-8-((2-methyl-2H-indazol-7-yl)methyl)-4,7-dioxooctahydro-2H-pyrazino[2,1-c][1,2,4]triazin-6-yl)methyl)phenyl dihydrogen phosphate, Wnt signaling inhibitor, Inhibitor of beta-catenin/TCF transcription targeting CTNNB1 (Novartis, 71509159)
Link: https://pubchem.ncbi.nlm.nih.gov/compound/71509159
